Set: TBX5
Species: Homo sapiens
Database: Harmonizome dataset CM4AI KOLF21J CRISPRi Gene Perturbation Atlas
Description: T-box 5. This gene is a member of a phylogenetically conserved family of genes that share a common DNA-binding domain, the T-box. T-box genes encode transcription factors involved in the regulation of developmental processes. This gene is closely linked to related family member T-box 3 (ulnar mammary syndrome) on human chromosome 12. The encoded protein may play a role in heart development and specification of limb identity. Mutations in this gene have been associated with Holt-Oram syndrome, a developmental disorder affecting the heart and upper limbs. Several transcript variants encoding different isoforms have been described for this gene. [provided by RefSeq, Jul 2008] (NCBI Entrez Gene Database, 6910)
Set type: gene perturbation
Association: gene-gene perturbation associations by differential expression of gene A following perturbation of gene B
Measurement: gene expression by RNA-seq

Increased expression (260):
FOXD1, ADRB2, CELA3A, PKP1, SRP14, SLC25A41, GJB1, KCNJ3, PAX9, EPHX4, FOLR2, ASB10, CD200R1L, SPAM1, DNMT3L, SLC22A14, SYCP2, KLHL35, TMEM212, HRH4, SRMS, SLC6A7, VTN, ADGRE1, BSND,
GRIA2, LIM2, AVP, TNFSF9, NMUR2, HIC1, GAD1, CCDC87, RNASE6, PRSS22, HIGD1C, ASCL3, NKPD1, OXT, MUC22, CA6, SP7, TRIM74, UBE2W, LCN15, RGPD3, KCNE1, CELA1, C8orf74, YY2,
OR1D2, ADAM29, PCDHA3, OR9H1, SMIM38, EPOP, ERVW-1, SULT1B1, MT3, PTH1R, GBP4, PRPSAP1, SIM1, RHCG, LOC122394732, MINAR2, TAMALIN, ZC3H11C, SPEGNB, AGA-DT, CIMAP1D, H2BC12L, SMIM43, H3C3, MEIOSIN,
PPDPFL, DEUP1, TAFA3, TMPRSS6, HR, RASAL3, ZNF257, NPIPB9, MSX1, C10orf67, AMBP, TNFRSF14, MAGEB1, PCDHB10, PCDHB13, TLE6, EXOC3L4, SBSN, OR52E5, MAGIX, GATA3, MLANA, ZNF680, ABCB11, ASIC3,
PNPLA1, PLEK2, TAS1R2, SAA1, PRB4, SCGB1A1, KLHL41, HMGCS2, LAIR1, SERINC4, MAMLD1, DRD2, C2CD4B, C2CD4A, SHISA8, MUC13, LYL1, KLF2, CTAGE9, S100Z, OR3A1, PKLR, CPZ, KRT3, LRRC46,
MYF5, AKR1B15, ARHGAP20, BTNL2, CXCR5, RANBP3L, ISL1, KLK12, SOSTDC1, CISH, SEL1L2, FLRT3, SLC25A31, SERPINB3, CNR2, SFTA2, NPY2R, EIF4E1B, CFB, OR4D2, PENK, INSM1, COL6A5, UTS2R, PTPN20,
KCNV1, GLRB, SMIM17, FCRLB, MAGED4B, TPTE2, DLX1, NT5C1B, ART4, TCF21, SNTN, CIB4, CHRM1, DNAJB7, ABHD1, PTPN7, ALOX5AP, GABRG1, PPEF2, A1CF, TEX38, KCNH3, PRND, ZPLD1, AGBL4,
TESK1, CLCA1, CLPSL1, ECM1, PRSS55, ANAPC16, HMGN2, RAB38, ENPP3, BMP8A, FZD9, ENOX1, SELENOK, CDH10, FBP2, FTL, ATP5MC1, SYT4, TGFB3, CGN, FAU, G6PD, C9orf40, LRRC40, LPP,
RPL21, TADA1, CCDC51, RAB4B, UBE2I, EBI3, MANF, CCNL2, GART, EPB41L2, LIX1L, GSAP, PPP2R3C, RPL7, AP2S1, HMGCL, PSMC3, FAM204A, H2AC6, C1orf35, AFG3L2, PAAF1, BLCAP, NENF, ZNF266,
MAP3K13, EXOC7, VIPR1, ANKRD24, MCOLN1, EMC7, KIF2C, CTF1, POU5F2, FSCN3, GIPC3, KLHL34, DLEC1, BRI3, FSD2, ZNF45, EXOSC7, MMP9, PYGO1, C17orf75, FBN1, ETNPPL, ZFHX3, NRP2, AMOT,
PARL, HINT2, DMAC2L, DCAF11, NR1H2, MRPL24, RPL23A, RPS24, GORASP1, CDC42BPG

Decreased expression (105):
- BROX (BRO1 domain and CAAX motif containing)
- PIK3IP1 (phosphoinositide-3-kinase interacting protein 1)
- SLC2A9 (solute carrier family 2 member 9)
- NEK5 (NIMA related kinase 5)
- OR6A2 (olfactory receptor family 6 subfamily A member 2)
- NPB (neuropeptide B)
- ZNF571 (zinc finger protein 571)
- C2orf69 (chromosome 2 open reading frame 69)
- INO80B (INO80 complex subunit B)
- WDR5B (WD repeat domain 5B)
- SPESP1 (sperm equatorial segment protein 1)
- ARGFX (arginine-fifty homeobox)
- MYL7 (myosin light chain 7)
- GPR87 (G protein-coupled receptor 87)
- ZNF319 (zinc finger protein 319)
- C17orf78 (chromosome 17 open reading frame 78)
- CMTM2 (CKLF like MARVEL transmembrane domain containing 2)
- OIT3 (oncoprotein induced transcript 3)
- MTMR11 (myotubularin related protein 11)
- DCST1 (DC-STAMP domain containing 1)
- PLGLB1 (plasminogen like B1)
- RNASE1 (ribonuclease A family member 1, pancreatic)
- PARVG (parvin gamma)
- FAM181B (family with sequence similarity 181 member B)
- CATSPERQ (catsper channel auxiliary subunit theta)
- RASA4 (RAS p21 protein activator 4)
- PAQR9 (progestin and adipoQ receptor family member 9)
- SERPINE1 (serpin family E member 1)
- MOG (myelin oligodendrocyte glycoprotein)
- TMEM191C (transmembrane protein 191C)
- P2RY8 (P2Y receptor family member 8)
- SFTPB (surfactant protein B)
- MIXL1 (Mix paired-like homeobox)
- GLRA3 (glycine receptor alpha 3)
- LTB4R2 (leukotriene B4 receptor 2)
- ALX3 (ALX homeobox 3)
- B3GNT3 (UDP-GlcNAc:betaGal beta-1,3-N-acetylglucosaminyltransferase 3)
- PCDHGA4 (protocadherin gamma subfamily A, 4)
- HTR1E (5-hydroxytryptamine receptor 1E)
- ERC2 (ELKS/RAB6-interacting/CAST family member 2)
- PELI3 (pellino E3 ubiquitin protein ligase family member 3)
- CAMLG (calcium modulating ligand)
- NRXN1 (neurexin 1)
- XNDC1N (XRCC1 N-terminal domain containing 1, N-terminal like)
- PLCXD2 (phosphatidylinositol specific phospholipase C X domain containing 2)
- TNFRSF10C (TNF receptor superfamily member 10c)
- KCNK12 (potassium two pore domain channel subfamily K member 12)
- FGF12 (fibroblast growth factor 12)
- RGL3 (ral guanine nucleotide dissociation stimulator like 3)
- CTSV (cathepsin V)
- RAB40C (RAB40C, member RAS oncogene family)
- CRISPLD1 (cysteine rich secretory protein LCCL domain containing 1)
- CMTM4 (CKLF like MARVEL transmembrane domain containing 4)
- RHD (Rh blood group D antigen)
- FOXN2 (forkhead box N2)
- UBP1 (upstream binding protein 1)
- EPAS1 (endothelial PAS domain protein 1)
- KIF1C (kinesin family member 1C)
- AOPEP (aminopeptidase O (putative))
- POLK (DNA polymerase kappa)
- ZSWIM8 (zinc finger SWIM-type containing 8)
- NUP133 (nucleoporin 133)
- RUFY3 (RUN and FYVE domain containing 3)
- LETM2 (leucine zipper and EF-hand containing transmembrane protein 2)
- HAUS7 (HAUS augmin like complex subunit 7)
- AFAP1 (actin filament associated protein 1)
- USH1C (USH1 protein network component harmonin)
- MAST2 (microtubule associated serine/threonine kinase 2)
- MBTPS2 (membrane bound transcription factor peptidase, site 2)
- H6PD (hexose-6-phosphate dehydrogenase/glucose 1-dehydrogenase)
- RASGRF2 (Ras protein specific guanine nucleotide releasing factor 2)
- ATXN7L3B (ataxin 7 like 3B)
- SVOPL (SVOP like)
- GPNMB (glycoprotein nmb)
- TAC1 (tachykinin precursor 1)
- ATP1B2 (ATPase Na+/K+ transporting subunit beta 2)
- CLCC1 (chloride channel CLIC like 1)
- CASK (calcium/calmodulin dependent serine protein kinase)
- ZNF41 (zinc finger protein 41)
- VEPH1 (ventricular zone expressed PH domain containing 1)
- SOD3 (superoxide dismutase 3)
- TMEM219 (transmembrane protein 219)
- PGRMC2 (progesterone receptor membrane component 2)
- PSMC4 (proteasome 26S subunit, ATPase 4)
- GAL3ST3 (galactose-3-O-sulfotransferase 3)
- EXD2 (exonuclease 3'-5' domain containing 2)
- MRPS6 (mitochondrial ribosomal protein S6)
- DGCR2 (DiGeorge syndrome critical region gene 2)
- CFAP144 (cilia and flagella associated protein 144)
- CDH26 (cadherin 26)
- CCDC194 (coiled-coil domain containing 194)
- SLC26A5 (solute carrier family 26 member 5)
- COL11A2 (collagen type XI alpha 2 chain)
- LMO2 (LIM domain only 2)
- IRX3 (iroquois homeobox 3)
- FBXL13 (F-box and leucine rich repeat protein 13)
- LOC124904942 (uncharacterized LOC124904942)
- DST (dystonin)
- CSGALNACT2 (chondroitin sulfate N-acetylgalactosaminyltransferase 2)
- TTC21B (tetratricopeptide repeat domain 21B)
- OGT (O-linked N-acetylglucosamine (GlcNAc) transferase)
- FRAT1 (FRAT regulator of Wnt signaling pathway 1)
- UTRN (utrophin)
- IFT54 (intraflagellar transport 54)
- HK2 (hexokinase 2)
